Organism: Homo sapiens
Source: Harmonizome dataset Tahoe Therapeutics Tahoe 100M Perturbation Atlas
Set type: drug perturbation
Association: gene-drug perturbation associations by differential expression of gene following drug perturbation
Measurement: gene expression by RNA-seq

Increased expression (100):
- KRT8 (keratin 8)
- NKD1 (NKD inhibitor of Wnt signaling pathway 1)
- KRT18 (keratin 18)
- MYH9 (myosin heavy chain 9)
- SLC2A1 (solute carrier family 2 member 1)
- PLEC (plectin)
- NONO (non-POU domain containing octamer binding)
- RPL35A (ribosomal protein L35a)
- NAV2 (neuron navigator 2)
- HNRNPA2B1 (heterogeneous nuclear ribonucleoprotein A2/B1)
- ARGLU1 (arginine and glutamate rich 1)
- HNRNPA1 (heterogeneous nuclear ribonucleoprotein A1)
- TMSB10 (thymosin beta 10)
- HDAC4 (histone deacetylase 4)
- RPL3 (ribosomal protein L3)
- EEF2 (eukaryotic translation elongation factor 2)
- TMSB4X (thymosin beta 4 X-linked)
- NUMA1 (nuclear mitotic apparatus protein 1)
- ACTG1 (actin gamma 1)
- HSPA8 (heat shock protein family A (Hsp70) member 8)
- KIZ (kizuna centrosomal protein)
- SRRM2 (serine/arginine repetitive matrix 2)
- SLC1A5 (solute carrier family 1 member 5)
- RPL37 (ribosomal protein L37)
- LOC112694756 (uncharaterized LOC112694756)
- RPL37A (ribosomal protein L37a)
- ACTN1 (actinin alpha 1)
- PTMA (prothymosin alpha)
- EEF1G (eukaryotic translation elongation factor 1 gamma)
- PTPRN2 (protein tyrosine phosphatase receptor type N2)
- SLC5A3 (solute carrier family 5 member 3)
- AGAP1 (ArfGAP with GTPase domain, ankyrin repeat and PH domain 1)
- MPRIP (myosin phosphatase Rho interacting protein)
- RPL23 (ribosomal protein L23)
- EEF1A1 (eukaryotic translation elongation factor 1 alpha 1)
- MINK1 (misshapen like kinase 1)
- CDH13 (cadherin 13)
- TNIP1 (TNFAIP3 interacting protein 1)
- CEP250 (centrosomal protein 250)
- MACF1 (microtubule actin crosslinking factor 1)
- BHLHE40 (basic helix-loop-helix family member e40)
- CPNE1 (copine 1)
- AKAP12 (A-kinase anchoring protein 12)
- HNRNPH1 (heterogeneous nuclear ribonucleoprotein H1)
- PTTG1IP (PTTG1 interacting protein)
- RPL13A (ribosomal protein L13a)
- MGAT5 (alpha-1,6-mannosylglycoprotein 6-beta-N-acetylglucosaminyltransferase)
- DST (dystonin)
- RPL11 (ribosomal protein L11)
- DHX38 (DEAH-box helicase 38)
- IGFBP3 (insulin like growth factor binding protein 3)
- EIF4H (eukaryotic translation initiation factor 4H)
- FLNA (filamin A)
- RPS19 (ribosomal protein S19)
- NSMF (NMDA receptor synaptonuclear signaling and neuronal migration factor)
- HNRNPU (heterogeneous nuclear ribonucleoprotein U)
- PRELID3B (PRELI domain containing 3B)
- NACA (nascent polypeptide associated complex subunit alpha)
- SYNE3 (spectrin repeat containing nuclear envelope family member 3)
- CD9 (CD9 molecule)
- EWSR1 (EWS RNA binding protein 1)
- NCOR2 (nuclear receptor corepressor 2)
- SET (SET nuclear proto-oncogene)
- LMNA (lamin A/C)
- TRIO (trio Rho guanine nucleotide exchange factor)
- KMT2D (lysine methyltransferase 2D)
- EIF4B (eukaryotic translation initiation factor 4B)
- H1-2 (H1.2 linker histone, cluster member)
- IGF1R (insulin like growth factor 1 receptor)
- TAF15 (TATA-box binding protein associated factor 15)
- INCENP (inner centromere protein)
- FLNB (filamin B)
- PPL (periplakin)
- RPL31 (ribosomal protein L31)
- RPL38 (ribosomal protein L38)
- SDK1 (sidekick cell adhesion molecule 1)
- HRNR (hornerin)
- MSN (moesin)
- SUPT6H (SPT6 homolog, histone chaperone and transcription elongation factor)
- SPTAN1 (spectrin alpha, non-erythrocytic 1)
- RASA3 (RAS p21 protein activator 3)
- CNBP (CCHC-type zinc finger nucleic acid binding protein)
- RLIM (ring finger protein, LIM domain interacting)
- HNRNPA3 (heterogeneous nuclear ribonucleoprotein A3)
- ITGB4 (integrin subunit beta 4)
- RPL41 (ribosomal protein L41)
- EFHD2 (EF-hand domain family member D2)
- CEMIP (cell migration inducing hyaluronidase 1)
- HNRNPD (heterogeneous nuclear ribonucleoprotein D)
- NOLC1 (nucleolar and coiled-body phosphoprotein 1)
- CMIP (c-Maf inducing protein)
- RPL35 (ribosomal protein L35)
- ACIN1 (apoptotic chromatin condensation inducer 1)
- SHB (SH2 domain containing adaptor protein B)
- CLTA (clathrin light chain A)
- CAPRIN1 (cell cycle associated protein 1)
- YBX1 (Y-box binding protein 1)
- SMAD3 (SMAD family member 3)
- MTCL1 (microtubule crosslinking factor 1)
- BACE2 (beta-secretase 2)

Decreased expression (100):
GAPDH, HSP90AA1, PABPC1, SYT1, JMJD1C, HSP90B1, TOP2A, HSP90AB1, SLC38A2, TMEM123, HSPD1, UBC, OXR1, PHLDA1, VMP1, ITPR2, POTEF, ARID4B, PCBP2, HMGA1, DIAPH3, FNDC3A, NUCKS1, GOLGA4, RICTOR,
MYCBP2, LRPPRC, NF1, GLG1, NIPBL, SMC4, PIBF1, SCAF11, IARS1, HSPA5, P4HA1, GPHN, SLC2A3, COG5, TXNIP, SBF2, SMCHD1, KMT2E, POLR2A, DEK, EIF4G2, WASF2, RPS23, ANKHD1, ZMYM2,
AP3B1, SCD, BRAF, MNAT1, PTBP3, IPO7, PAN3, ZFP36L1, BPTF, USP34, ATRX, RPS15, AKAP9, FAF1, PDIA3, DSTN, CDKAL1, YWHAB, LIMS1, PHIP, ACTR2, SPRED2, TUBA1B, RPS6KA3, ARID2,
ITGA2, RPL21, SMURF2, EPS8, STAU1, DLG1, ETNK1, KMT2C, CBX3, UBA6, PPP1CC, ERO1A, RAB7A, PDE4D, PAFAH1B1, NIPSNAP2, RTN4, YME1L1, ARL6IP1, NFATC3, TAF1D, SNX9, ERBIN, RPS5, P4HB

Set: Fumaric acid_SW480
Fumaric acid perturbation in SW480 cell line (Tahoe Therapeutics)
